Organism: Homo sapiens
Source: Harmonizome dataset NIBR DRUG-seq U2OS MoA Box Gene Expression Profiles
Set type: drug perturbation
Association: gene-drug perturbation associations by differential expression of gene following drug perturbation
Measurement: gene expression by RNA-seq

Increased expression (8):
MT1E KRT81 ELOB ROMO1 GAPDH RPL41 SNRPB HSPA8

Decreased expression (2):
RPL11, NFKBIA

Gene set: BE-28-WW67_0.01uM
Dose=0.01uM, Pyroxamide, Histone Deacetylase (HDAC) Inhibitors targeting HDAC9, HDAC5, HDAC7, HDAC8, HDAC11, HDAC10 (Novartis, 4996)
Link: https://pubchem.ncbi.nlm.nih.gov/compound/4996
